# CPC012 PC3 6H-BRD-K56196992-10.0

Organism: Homo sapiens
Source: Enrichr library LINCS L1000 Chem Pert
Set type: genes differentially expressed after treatment with a drug or compound
Resource: https://clue.io/

Up-regulated or higher (74):
ACSBG1, ADAM28, ADCK2, AKAP13, ALDH3A1, ALDH7A1, AMACR, AMDHD2, AP1M2, AP1S1, APOE, ARID1A, ARRB2, ASCC3, ASIC2, ATF1, ATP2B1, ATP2C1, ATRX, ATXN2L, ATXN3, AURKA, BHLHE40, CA4, CACFD1,
CAPN10, CAPN9, CARMIL1, CCDC40, CCL5, CDC40, CDY1, CEBPD, CENPS, CHKB, CLDN7, CLN8, CPNE6, CREB1, CRIM1, CRY2, DCAF11, DCAF6, DKK3, DNAI2, DOCK9, DYNC1LI2, EFHD1, EHMT1, FAM149B1,
FAM153A, FRZB, FUT9, GYS1, H4C4, HCG4, HCN2, HDAC6, HEMK1, HNRNPH2, HNRNPH3, IKBKB, IKBKE, KAZN, MTERF3, NOS3, NOTCH1, PTK2B, SKIC2, SMNDC1, SPAG7, TBXA2R, TMEM97, TSPAN3

Down-regulated or lower (21):
PPP6R1 MAPKAPK2 HROB PTPN6 LMO4 ACTR5 DAXX TATDN2 EGFR SOS2 GAP43 ITIH4 ACAD8 PLSCR2 EED DSN1 ATP2B2 RBMS1 TFDP1 GPATCH3 PRX
